Cell-Permeable Stapled Peptide Coactivator GSE108308 2
Homo sapiens, Enrichr library RNAseq Automatic GEO Signatures Human

Study: GSE108308
Set type: genes differentially expressed between conditions of a GEO RNA-seq study

Up-regulated or higher (250):
MID1IP1, CYCS, JUND, AP000769.1, SSR3, SERP1, MAFG, EIF3A, SLC7A11, MANF, TARS1, NBPF1, EEA1, EXT1, JUN, PHLDA2, SLC3A2, LZTFL1, NFXL1, LRP8, IER5L, DHCR7, HSPA13, LSS, PDIA4,
FAM3C, PCDH9, ARL5B, SSR1, SLC38A2, ATF3, ATF4, CDC6, RNF149, CARM1, MPHOSPH10, ME1, ADM2, MSMO1, USO1, TASOR2, PDIA3, XPOT, ATAT1, DUSP8, SRPRA, LYSMD2, DNAJB9, LRRC59, SLC7A5,
PDP2, ACLY, SLC1A4, SETX, ALG2, RRBP1, LDLR, LONRF2, TRIB3, FKBP14, PAK2, SIPA1L2, DUSP4, ZBTB21, TRIP11, SRP19, FICD, TRIM27, AGR2, SLC39A14, CYP1B1, SLC7A1, ATP2B1, C2CD2L, ADGRE2,
SQLE, IDI1, LRATD2, TXNRD1, OSTC, NUPR1, GDF15, LPIN1, KLF6, PAWR, MTHFD2, NUCB2, ASNS, ARHGAP12, CARS1, ARSG, ATXN1, AP000275.65, WARS1, SRPRB, HSPA5, RGS16, IFRD1, SEC24D, INHBB,
SLC20A1, MARS1, TNFRSF11B, STC1, ZNF598, LMCD1, SESN2, UFM1, IBTK, ARCN1, JDP2, RASD1, IER3, DNAJC10, SH3BP5, IRF2BP2, SCD, SC5D, DDX21, POLR3D, FOSL2, PPP1R2, GFPT1, TMF1, NAMPT,
SPIRE1, TIMM17A, DDIT3, WDR43, PTPN21, PGM3, MRPL49, EIF2AK3, AJUBA, SEC23B, EIF2S2, CEBPB, ZFAND1, SELENOS, SLK, VEGFA, WDR45B, SLC30A1, GOLGB1, ERLEC1, CITED2, SACK1A, GNL3, STC2, EMC2,
LARP1B, SEC11C, DNAJC25, AHR, MYO1B, UGDH, RDH11, SLC2A1, SBDS, MVD, TIPARP, SELENOI, SLC39A7, SUCO, ASPH, SGMS1, OSGIN2, RUNX2, NFE2L2, UBE2Q1, ST3GAL1, MLEC, HMGCR, LRAT, SEMA3C,
FDFT1, HYOU1, CYP51A1, GCLM, EDEM3, ERRFI1, NFRKB, RPN2, DUSP3, PITPNB, ARHGAP29, SARS1, AC141586.5, HERPUD1, MT2A, DDIT4, TFAP2A, CYP1A1, ARAP2, CD55, ABCG2, SLC25A36, STARD4, ABCC5, PRELID3B,
MT1F, PI4K2A, MAPK6, IRS2, CEBPG, NSDHL, NRP1, BHLHE40, GRPEL2, DNAJC3, AKAP17A, SLC33A1, N4BP3, PRRC1, MSX2, ZC3H7A, AHRR, DNAJB11, ETS2, KIF21A, KRT80, TMEM39A, GOLGA4, HSP90B1, SELENOK,
IARS1, ARMCX3, SMN2, INSIG1, ANKRD11, STX3, TLE1, GARS1, NEDD9, PNPLA8, GADD45A, GOLGA5, LONRF1, CCNG2, SRP68, PSAT1, ARFGAP3, KLLN, MVK, DKK1, DLX1, HSPA8, LYSMD3, HMGCS1, UFL1

Down-regulated or lower (250):
ZMYND8, SORD, TET1, RPS29, BRD3, SPC25, RPS5, NFATC1, HNRNPK, ROMO1, TRAPPC4, MT-CO3, TRAP1, EMD, TPI1, ASH2L, TREH, SELENBP1, RP11-124L9.2, SUFU, AC007192.4, CCL5, ZNF418, CBX2, PAQR8,
MT-CO1, XKR5, CASTOR3P, CUX1, HACL2, PRKAG1, SMARCA4, WDR76, TRAPPC2L, HDDC3, CISD3, SLC25A6, PSMB5, ERV3-1, TBC1D1, STOML2, PET100, PHF13, RPS10, SUMO3, TXNIP, MGST2, MRPS12, RPS27A, CHURC1-FNTB,
LSM2, RASSF5, RPS6KA5, CIMIP2A, AR, SHISA5, MEX3A, MT-ND3, PPIA, CARHSP1, DCTPP1, MEA1, IL18BP, RNF213, SPOPL, MAGED1, MT-ND2, RPS11, ATP5MC1, SPACA6, PGAM1, TRMT1L, RPA1, DEDD2, TRIM56,
STIMATE-MUSTN1, HLA-A, ESR1, ATF7IP, ID2, ARID3A, MED31, ATP5MC3, MORF4L1, TUBA4A, MT-ATP6, AMOTL1, TMEM120A, CGN, RPS20, RPL8, EMILIN3, HIP1, TUBA1B, WWP1, RPL41, DIP2C, KANK2, FRAT1, N4BP2L1,
AC109486.1, RPL12P42, IDH2, IGFBP5, PRSS23, TMEM121, ZNF687, FBXO32, H4C3, RPS21, SUPT4H1, DEPP1, HMGB1P1, MAPK13, ADGRL1, MCM7, MT-ND4L, KIF1C, RPL37A, TPBG, KAT6B, DDTL, NUDT17, DYNLL2, TUFM,
LGALS1, MT-ATP8, TST, TCAF1, PARK7, TIMM10, MT-ND4, TUBB, EFNA5, TUBGCP4, NFS1, EMC3-AS1, SNRNP25, QDPR, U2AF1, ZC3HAV1, RPS28, CBY1, SOX12, RP11-80H18.3, SLC30A3, PROCA1, OSBPL5, DAZAP2, RCCD1,
PRICKLE4, HOXC9, FIBP, LAMA5, GTF2IP4, BRK1, NBPF14, SH3BP1, LTBP1, FAM162A, PCLAF, RAB11FIP3, TOP2A, SRRM2, ABCG1, SLC4A2, MUC4, ARHGEF19, CD63, RBMX, SBK1, GUK1, PMS2P7, GPR37L1, LRG1,
COCH, SEZ6L2, GSTO2, USP22, SEC11A, FIRRM, CAPN13, OCIAD1, MBOAT7, RIPPLY3, RPS14, ARF3, CDIPT, AKT2, KPNA6, ARHGEF40, RPP25L, TUBA1C, ZNF217, RGMA, SLC5A3, HEXIM1, MERTK, SYNE1, ATP5ME,
VPS4A, PLIN3, RFX2, STMN1, MALSU1, CXorf38, MAPK3, SLC16A3, PTBP1, BRINP2, BTBD8, COX7A2, LRRC75A, C1orf21, PLEKHG3, SETD6, YIPF2, EIF3L, PCGF3, TLE3, HIC2, SLC2A4RG, REL, DDR2, ELAPOR1,
GPRC5B, COX6B1, ATP6V0E1, NASP, DAQB-143M3.10, GFRA1, KLF7, SNRNP35, MCM5, LTBP2, GREB1, FLOT1, TMEM51, UPK3B, RPS7, OAZ2, PTPRG, JAGN1, MBD5, PPP6C, MKI67, DTL, TSPAN14, H4C14, COX16
